# acrylonitrile

Organism: Homo sapiens
Source: Harmonizome dataset LINCS L1000 CMAP Chemical Perturbation Consensus Signatures
Set type: small molecule perturbation
Association: gene-small molecule associations by differential expression of gene following small molecule perturbation
Measurement: gene expression by L1000 assay

A nitrile that is hydrogen cyanide in which the hydrogen has been replaced by an ethenyl group. (Chemical Entities of Biological Interest Ontology, CHEBI_28217)

Increased expression (1):
- IARS2 (isoleucyl-tRNA synthetase 2, mitochondrial)

Decreased expression (3):
- TRAPPC3 (trafficking protein particle complex subunit 3)
- DSCAM (DS cell adhesion molecule)
- SPAG4 (sperm associated antigen 4)
